Organism: Homo sapiens
Source: Enrichr library Proteomics Drug Atlas 2023
Set type: proteins whose abundance changes after treatment with a compound
Resource: https://www.nature.com/articles/s41587-022-01539-0

Up-regulated or higher (146):
- AAMDC (adipogenesis associated Mth938 domain containing)
- AASDH (aminoadipate-semialdehyde dehydrogenase)
- ABCA2 (ATP binding cassette subfamily A member 2)
- ADIPOR1 (adiponectin receptor 1)
- AGA (aspartylglucosaminidase)
- AMMECR1L (AMMECR1 like)
- AMOT (angiomotin)
- AP4B1 (adaptor related protein complex 4 subunit beta 1)
- ARHGAP11A (Rho GTPase activating protein 11A)
- ARHGEF39 (Rho guanine nucleotide exchange factor 39)
- ATF1 (activating transcription factor 1)
- ATXN3 (ataxin 3)
- BCL2L12 (BCL2 like 12)
- BRD10 (bromodomain containing 10)
- BRF2 (BRF2 general transcription factor IIIB subunit)
- BSDC1 (BSD domain containing 1)
- CC2D2A (coiled-coil and C2 domain containing 2A)
- CCDC14 (coiled-coil domain containing 14)
- CCNF (cyclin F)
- CDCA3 (cell division cycle associated 3)
- CDCA7 (cell division cycle associated 7)
- CFAP410 (cilia and flagella associated protein 410)
- CNTNAP3 (contactin associated protein family member 3)
- COA4 (cytochrome c oxidase assembly factor 4 homolog)
- CRADD (CARD and death domain containing adaptor protein)
- CRLF1 (cytokine receptor like factor 1)
- CYBA (cytochrome b-245 alpha chain)
- CYP24A1 (cytochrome P450 family 24 subfamily A member 1)
- DCAF12 (DDB1 and CUL4 associated factor 12)
- DHRS2 (dehydrogenase/reductase 2)
- DIABLO (diablo IAP-binding mitochondrial protein)
- DNAH5 (dynein axonemal heavy chain 5)
- DNAJC22 (DnaJ heat shock protein family (Hsp40) member C22)
- DOLK (dolichol kinase)
- EEPD1 (endonuclease/exonuclease/phosphatase family domain containing 1)
- ENTPD6 (ectonucleoside triphosphate diphosphohydrolase 6)
- FANCG (FA complementation group G)
- FDXACB1 (ferredoxin-fold anticodon binding domain containing 1)
- FEM1A (fem-1 homolog A)
- FOXRED2 (FAD dependent oxidoreductase domain containing 2)
- FURIN (furin, paired basic amino acid cleaving enzyme)
- GGT1 (gamma-glutamyltransferase 1)
- GIGYF1 (GRB10 interacting GYF protein 1)
- GIN1 (gypsy retrotransposon integrase 1)
- GLT8D1 (glycosyltransferase 8 domain containing 1)
- GPRC5B (G protein-coupled receptor class C group 5 member B)
- GPSM2 (G protein signaling modulator 2)
- GRHL1 (grainyhead like transcription factor 1)
- HAUS7 (HAUS augmin like complex subunit 7)
- HMBOX1 (homeobox containing 1)
- HRAS (HRas proto-oncogene, GTPase)
- IFI30 (IFI30 lysosomal thiol reductase)
- IKBKG (inhibitor of nuclear factor kappa B kinase regulatory subunit gamma)
- INHBA (inhibin subunit beta A)
- KAT5 (lysine acetyltransferase 5)
- KIAA0513 (KIAA0513)
- KRT222 (keratin 222)
- LMO4 (LIM domain only 4)
- LRFN3 (leucine rich repeat and fibronectin type III domain containing 3)
- LRP10 (LDL receptor related protein 10)
- LRP6 (LDL receptor related protein 6)
- LRRC45 (leucine rich repeat containing 45)
- LTBP1 (latent transforming growth factor beta binding protein 1)
- MARK2 (microtubule affinity regulating kinase 2)
- MAZ (MYC associated zinc finger protein)
- MBP (myelin basic protein)
- MCFD2 (multiple coagulation factor deficiency 2, ER cargo receptor complex subunit)
- METRNL (meteorin like, glial cell differentiation regulator)
- MLLT6 (MLLT6, PHD finger containing)
- MT2A (metallothionein 2A)
- MYNN (myoneurin)
- NADK (NAD kinase)
- NEIL3 (nei like DNA glycosylase 3)
- NFE2L1 (NFE2 like bZIP transcription factor 1)
- NR1D2 (nuclear receptor subfamily 1 group D member 2)
- NR1H2 (nuclear receptor subfamily 1 group H member 2)
- NR2C2AP (nuclear receptor 2C2 associated protein)
- NUCB2 (nucleobindin 2)
- OFD1 (OFD1 centriole and centriolar satellite protein)
- PCBD1 (pterin-4 alpha-carbinolamine dehydratase 1)
- PCK2 (phosphoenolpyruvate carboxykinase 2, mitochondrial)
- PDE3B (phosphodiesterase 3B)
- PDSS1 (decaprenyl diphosphate synthase subunit 1)
- PEX5 (peroxisomal biogenesis factor 5)
- PHF13 (PHD finger protein 13)
- PRELID3B (PRELI domain containing 3B)
- PWWP2B (PWWP domain containing 2B)
- R3HDM4 (R3H domain containing 4)
- RAB12 (RAB12, member RAS oncogene family)
- RAD54L (RAD54 like)
- RBCK1 (RANBP2-type and C3HC4-type zinc finger containing 1)
- REPIN1 (replication initiator 1)
- RFWD3 (ring finger and WD repeat domain 3)
- RNF146 (ring finger protein 146)
- RNF166 (ring finger protein 166)
- RPS6KB2 (ribosomal protein S6 kinase B2)
- SDCCAG8 (SHH signaling and ciliogenesis regulator SDCCAG8)
- SERPINC1 (serpin family C member 1)
- SEZ6L2 (seizure related 6 homolog like 2)
- SGSH (N-sulfoglucosamine sulfohydrolase)
- SHPRH (SNF2 histone linker PHD RING helicase)
- SLC35A4 (solute carrier family 35 member A4)
- SLC71A2 (solute carrier family 71 member 2)
- SLC7A2 (solute carrier family 7 member 2)
- SPC24 (SPC24 component of NDC80 kinetochore complex)
- SPHK2 (sphingosine kinase 2)
- SPRYD3 (SPRY domain containing 3)
- SS18L1 (SS18L1 subunit of BAF chromatin remodeling complex)
- STYK1 (STY kinase 1)
- SUPT7L (SPT7 like, STAGA complex subunit gamma)
- SYNE4 (spectrin repeat containing nuclear envelope family member 4)
- SYTL3 (synaptotagmin like 3)
- TBC1D31 (TBC1 domain family member 31)
- TIMCC (TIM double twin CX3C motif chaperone)
- TMEM222 (transmembrane protein 222)
- TMEM59 (transmembrane protein 59)
- TMEM67 (transmembrane protein 67)
- TMEM98 (transmembrane protein 98)
- TOP1MT (DNA topoisomerase I mitochondrial)
- TPM4 (tropomyosin 4)
- TREX1 (three prime repair exonuclease 1)
- TRIM7 (tripartite motif containing 7)
- TROAP (trophinin associated protein)
- TTC13 (tetratricopeptide repeat domain 13)
- TUBD1 (tubulin delta 1)
- TWSG1 (twisted gastrulation BMP signaling modulator 1)
- TYK2 (tyrosine kinase 2)
- UPP1 (uridine phosphorylase 1)
- WDR90 (WD repeat domain 90)
- WHAMM (WASP homolog associated with actin, golgi membranes and microtubules)
- ZFYVE26 (zinc finger FYVE-type containing 26)
- ZNF100 (zinc finger protein 100)
- ZNF267 (zinc finger protein 267)
- ZNF268 (zinc finger protein 268)
- ZNF324 (zinc finger protein 324)
- ZNF33A (zinc finger protein 33A)
- ZNF431 (zinc finger protein 431)
- ZNF484 (zinc finger protein 484)
- ZNF496 (zinc finger protein 496)
- ZNF581 (zinc finger protein 581)
- ZNF629 (zinc finger protein 629)
- ZNF646 (zinc finger protein 646)
- ZNF669 (zinc finger protein 669)
- ZNF91 (zinc finger protein 91)
- ZSWIM1 (zinc finger SWIM-type containing 1)
- ZUP1 (zinc finger containing ubiquitin peptidase 1)

Down-regulated or lower (143):
ATF3, APOE, STK35, PRR36, FBXW2, TMEM9, IRF9, UBE3B, EPB41L5, PIGH, LPCAT3, DLG1, CLSTN3, ZNF92, PRMT6, TSPAN15, MVK, PRKAA2, KCNN4, DHCR7, ETS2, NBEAL1, NIPSNAP3A, PLOD2, DOCK11,
IL27RA, LCP1, TMEM39B, TMEM185B, FAM199X, FDFT1, S100A10, PDE4B, FRMPD1, ATP13A2, JUN, GREB1, CDC42EP3, CAMKMT, HAPLN3, GGACT, JAG1, STARD4, SPIRE1, SPATA2L, CNTN1, TTC39A, ZNF414, KCTD12, NDUFA11,
TATDN2, CAV1, SCD, CSGALNACT2, CACNA2D2, NDUFAF6, CKM, DOCK3, PSMB10, CDKN1A, SMARCAL1, S100A6, SC5D, ZNF490, FADS1, COQ10B, KIF21B, F13A1, PRRG1, FAM234A, SLC2A3, LMBRD1, OASL, CISD1, OPTN,
PLEK, NFKBIL1, GMCL2, FBXL2, IDI1, IGSF8, BLVRA, ZNF740, HMGCS1, P4HA1, GCH1, ALG12, XRCC5, DEF8, LGALS1, SEMA3C, RNF145, MAFF, HSD17B7, TINAGL1, ANXA6, TMEM11, TTC17, MICB, YIPF3,
NFATC2, MYL9, NARF, CYP1A1, COMMD9, CLCN3, SNX16, UBTD1, WIPI1, SLC25A30, FAR1, FXN, MYO1G, ABHD3, F2, CCN3, REEP3, KDM4B, TMEM128, TM7SF2, TNNC2, ACSL3, ANGPTL4, ABHD18, MSMO1,
SYK, RIPK4, SIGIRR, TACSTD2, IREB2, ERICH5, SLC6A6, SLC39A11, RARG, SPEG, KDM3A, ALDOC, UNC80, ST6GALNAC4, FTH1, CELSR2, CRIP2, SQLE

Set: Nisoldipine
